Organism: Homo sapiens
Source: Harmonizome dataset LINCS L1000 CMAP Signatures of Differentially Expressed Genes for Small Molecules
Set type: small molecule perturbation
Association: gene-small molecule associations by differential expression of gene following small molecule perturbation
Measurement: gene expression by L1000 assay

Increased expression (67):
- 1060P11.3
- ACADVL (acyl-CoA dehydrogenase very long chain)
- ACSL5 (acyl-CoA synthetase long chain family member 5)
- AGT (angiotensinogen)
- ALDH1A2 (aldehyde dehydrogenase 1 family member A2)
- BST2 (bone marrow stromal cell antigen 2)
- C1orf115 (chromosome 1 open reading frame 115)
- CDH1 (cadherin 1)
- CEACAM1 (CEA cell adhesion molecule 1)
- CFB (complement factor B)
- CLCA4 (chloride channel accessory 4)
- CLDN10 (claudin 10)
- COX7A1 (cytochrome c oxidase subunit 7A1)
- CXADR (CXADR cell adhesion molecule)
- DEFB1 (defensin beta 1)
- EDN3 (endothelin 3)
- EPCAM (epithelial cell adhesion molecule)
- ERLIN2 (ER lipid raft associated 2)
- FABP4 (fatty acid binding protein 4)
- FBLN1 (fibulin 1)
- FGFR3 (fibroblast growth factor receptor 3)
- GOLGA8H (golgin A8 family member H)
- H1-2 (H1.2 linker histone, cluster member)
- H3-3B (H3.3 histone B)
- HACD2 (3-hydroxyacyl-CoA dehydratase 2)
- IFITM1 (interferon induced transmembrane protein 1)
- KLHL9 (kelch like family member 9)
- LXN (latexin)
- MAOA (monoamine oxidase A)
- MID1 (midline 1)
- MXRA5 (matrix remodeling associated 5)
- NES (nestin)
- NPDC1 (neural proliferation, differentiation and control 1)
- OLFM4 (olfactomedin 4)
- P4HTM (prolyl 4-hydroxylase, transmembrane)
- PBX1 (PBX homeobox 1)
- PBX3 (PBX homeobox 3)
- PCSK6 (proprotein convertase subtilisin/kexin type 6)
- PDE9A (phosphodiesterase 9A)
- PDGFRA (platelet derived growth factor receptor alpha)
- PEBP1 (phosphatidylethanolamine binding protein 1)
- PEG3 (paternally expressed 3)
- PGGHG (protein-glucosylgalactosylhydroxylysine glucosidase)
- PIEZO1 (piezo type mechanosensitive ion channel component 1 (Er blood group))
- PILRB (paired immunoglobin like type 2 receptor beta)
- PLAGL1 (PLAG1 like zinc finger 1)
- PLAT (plasminogen activator, tissue type)
- PLPP3 (phospholipid phosphatase 3)
- PLVAP (plasmalemma vesicle associated protein)
- PMEL (premelanosome protein)
- RARRES1 (retinoic acid receptor responder 1)
- RBM6 (RNA binding motif protein 6)
- RBP1 (retinol binding protein 1)
- RGCC (regulator of cell cycle)
- RRBP1 (ribosome binding protein 1)
- SCD5 (stearoyl-CoA desaturase 5)
- SEMA6A (semaphorin 6A)
- SERPINB6 (serpin family B member 6)
- SERPINF1 (serpin family F member 1)
- SERPINI1 (serpin family I member 1)
- SLC5A6 (solute carrier family 5 member 6)
- SPON1 (spondin 1)
- SST (somatostatin)
- TRAF5 (TNF receptor associated factor 5)
- TSPAN6 (tetraspanin 6)
- TST (thiosulfate sulfurtransferase)
- TYRP1 (tyrosinase related protein 1)

Decreased expression (89):
ADRB2, AMIGO2, ARID4B, ARL4C, AUTS2, BAG3, BMP2, BTG1, C4BPA, C6orf62, CADM1, CANT1, CASD1, CCNF, CCR2, CEACAM5, CHORDC1, CNOT4, CX3CR1, CYP1B1, DDIT4, DNAJB1, DOCK4, DPYSL2, DSE,
DSG2, DUSP4, DUSP6, ENC1, FHL2, FOSL1, FOXD1, FOXO3, FSCN1, FST, FZD7, GADD45A, GALNT6, H2BC8, HERPUD1, HSPA6, HSPA8, IER3, IER5, IGF1R, IL13RA2, IL1R2, INAVA, JMJD6, JUN,
KRT14, KRT19, MAFB, MARCKS, MCL1, MKNK2, MYC, NDNF, NET1, NFKBIA, NRCAM, NRIP1, OXTR, PERP, PFKFB3, PHLDA1, PLEKHM1, PTX3, RGS2, RPP38, RRM2, SCGB2A2, SDC4, SERPINE1, SFTPB,
SLC20A1, SLIT2, SMAGP, SMURF2, SORL1, SPRY2, STK17A, TFPI2, TIPARP, TMEM243, TOB2, TOR1A, UFM1, ZNF207

Gene list: BRD-A13122391_16-HYDROXYTRIPTOLIDE_CORL23_6.0_h_0.08_um
